# CERCAM

Organism: Homo sapiens
Source: CM4AI KOLF21J CRISPRi Gene Perturbation Atlas, Harmonizome

Up-regulated genes (223):
SLC22A16, RAB24, NPY1R, PARVG, PRR22, GPR26, EXOC3L1, CCDC166, TRIM38, APBB3, TLR8, FOXP3, HAL, RP1, MYL3, CAPN9, TBX6, KCNJ9, GMDS, PRRC1, SV2C, STK26, UBL5, ANAPC2, BST1,
FAM9C, KHDC1L, TMOD4, PDE6C, HS3ST2, SH3RF2, S100A2, F7, NANOS2, RAET1E, TBXA2R, SLC22A24, CSPG4, COX7B2, FAM131C, FAM151A, CITED1, RASL11A, MGAM, GLB1L2, DPF3, HCRTR1, CYP27B1, SMIM38, CD68,
KRT1, ADAM2, IZUMO3, AKAP10, BTN3A3, ACOX2, LONRF2, MORN5, KANK4, PRODH, CARNS1, UTS2B, MELK, HPX, ULBP1, LHX8, FNDC9, CXCL1, SLC35D3, CSAG1, TAF7L, LRG1, BDKRB2, CCN6, ERICH6B,
DAO, TMPRSS11A, KLK11, LOXL4, OR51A4, C13orf46, ST8SIA3, CLCF1, ASB5, DCAF12L2, SPMAP2L, NLRP10, ALDH1A1, PFN1, LTF, RGL2, MFAP4, FCRLB, C5AR2, CXCL13, ARL4D, CCDC194, TTC22, DNAI7, TGFBR3L,
C9orf152, RAB40A, ADAMTS9, C2CD4D, GTF3A, FXYD2, TAS2R5, FOSB, GRM6, CD53, ALOX15B, SMIM24, RIN1, HORMAD2, PCDHGA12, CHL1, LHX1, SULT1A2, EPHA5, CD164L2, ODAD1, SLC6A20, ARSI, APBB1IP, ZRANB1,
TAS2R46, SEC61G, DNAAF8, KCNK4, KCNMB1, TTC29, PADI3, PCDHGB2, MGAT4B, ZNF2, HORMAD1, ITK, ZDHHC6, IFT46, IRF4, ZNF554, FRMPD2, GCOM1, FCGR2A, OR2A12, SPACDR, C4orf17, CCDC159, CCN3, ITIH6,
FMO2, NFAM1, PYGO1, ITPKC, C2orf72, CFAP276, HELT, TGM5, FCAR, MUC6, CDHR5, H4C12, TRADD, FAM194C, CD160, ACSBG2, KRTAP5-9, CTSF, FGF20, PRB2, ZNF597, GNG8, LRRTM2, TRPM1, EPCIP,
PLEKHN1, NOD2, LPIN1, LYPD5, MYH6, TMEM132D, MYBPHL, FPR1, TAS2R19, MDH1B, SERPINE3, RGPD3, ARHGEF15, FAM90A11, TMEM102, RSPH10B, ANKRD55, NIPSNAP3B, DLX4, HIGD1C, GPRC5D, MYH13, SOX30, MPPED1, OR52N2,
MAGEA4, UTF1, GCM1, ZNF99, ARGFX, HLA-G, CPZ, TYW3, SYCP1, ZNF679, SMAP1, CDKN2C, MLN, CFAP43, RUSC1, CKM, FNDC1, PSD4, FCMR, ADTRP, UMODL1, CDH22, INHA
